# BRD-K63068307_ZSTK-474_HS578T_24_h_1.11_um

Organism: Homo sapiens
Source: Harmonizome dataset LINCS L1000 CMAP Signatures of Differentially Expressed Genes for Small Molecules
Set type: small molecule perturbation
Association: gene-small molecule associations by differential expression of gene following small molecule perturbation
Measurement: gene expression by L1000 assay

Increased expression (83):
- HBP1 (HMG-box transcription factor 1)
- COX7A1 (cytochrome c oxidase subunit 7A1)
- PDGFRA (platelet derived growth factor receptor alpha)
- SOX4 (SRY-box transcription factor 4)
- MXRA7 (matrix remodeling associated 7)
- FN1 (fibronectin 1)
- PTPRO (protein tyrosine phosphatase receptor type O)
- TXNIP (thioredoxin interacting protein)
- FOXO4 (forkhead box O4)
- DPP4 (dipeptidyl peptidase 4)
- FGF13 (fibroblast growth factor 13)
- ARG1 (arginase 1)
- TRAPPC6A (trafficking protein particle complex subunit 6A)
- FZD7 (frizzled class receptor 7)
- ETV1 (ETS variant transcription factor 1)
- TPP1 (tripeptidyl peptidase 1)
- ZNF512B (zinc finger protein 512B)
- IRS2 (insulin receptor substrate 2)
- PTPRN2 (protein tyrosine phosphatase receptor type N2)
- DUSP6 (dual specificity phosphatase 6)
- TFPI (tissue factor pathway inhibitor)
- DCN (decorin)
- PCMTD2 (protein-L-isoaspartate (D-aspartate) O-methyltransferase domain containing 2)
- MMP1 (matrix metallopeptidase 1)
- SERPINF1 (serpin family F member 1)
- SELENOP (selenoprotein P)
- 1060P11.3
- CHN2 (chimerin 2)
- ITGBL1 (integrin subunit beta like 1)
- LPAR6 (lysophosphatidic acid receptor 6)
- MIR22HG (MIR22 host gene)
- SERPINE1 (serpin family E member 1)
- FAP (fibroblast activation protein alpha)
- APOD (apolipoprotein D)
- NOP53 (NOP53 ribosome biogenesis factor)
- GLRX (glutaredoxin)
- XIST (X inactive specific transcript)
- FCGRT (Fc gamma receptor and transporter)
- HMGA2 (high mobility group AT-hook 2)
- IDUA (alpha-L-iduronidase)
- FBN1 (fibrillin 1)
- SMAD3 (SMAD family member 3)
- SERPINB2 (serpin family B member 2)
- EGR1 (early growth response 1)
- KLHL24 (kelch like family member 24)
- CCNG2 (cyclin G2)
- CHRDL1 (chordin like 1)
- VCAN (versican)
- SPRY4 (sprouty RTK signaling antagonist 4)
- SH3YL1 (SH3 and SYLF domain containing 1)
- PERP (p53 apoptosis effector related to PMP22)
- EFEMP1 (EGF-like fibulin extracellular matrix protein 1)
- CCNG1 (cyclin G1)
- GRN (granulin precursor)
- RNASET2 (ribonuclease T2)
- ANKRD36B (ankyrin repeat domain 36B)
- F13A1 (coagulation factor XIII A chain)
- NPIPB3 (nuclear pore complex interacting protein family member B3)
- ZNF277 (zinc finger protein 277)
- LPAR2 (lysophosphatidic acid receptor 2)
- G0S2 (G0/G1 switch 2)
- NT5E (5'-nucleotidase ecto)
- PTGIS (prostaglandin I2 synthase)
- CCN2 (cellular communication network factor 2)
- SLC35E2B (solute carrier family 35 member E2B)
- GHR (growth hormone receptor)
- DKK1 (dickkopf Wnt signaling pathway inhibitor 1)
- S100A12 (S100 calcium binding protein A12)
- SNHG32 (small nucleolar RNA host gene 32)
- CTSK (cathepsin K)
- FAM8A1 (family with sequence similarity 8 member A1)
- CITED2 (Cbp/p300 interacting transactivator with ED-rich tail 2)
- CLEC2B (C-type lectin domain family 2 member B)
- KIZ (kizuna centrosomal protein)
- SLC35F2 (solute carrier family 35 member F2)
- ARID5B (AT-rich interaction domain 5B)
- ANGPTL2 (angiopoietin like 2)
- FABP4 (fatty acid binding protein 4)
- LDLR (low density lipoprotein receptor)
- CCND1 (cyclin D1)
- TIMP3 (TIMP metallopeptidase inhibitor 3)
- C14orf132 (chromosome 14 open reading frame 132)
- SYT1 (synaptotagmin 1)

Decreased expression (117):
AK4, AKAP12, ASF1B, ATAD2, ATP1B1, BNIP3, CA2, CCNA2, CCNE2, CDC25A, CDC45, CDC6, CDC7, CDK2, CENPU, CEP55, CHAF1B, CTPS1, CTSZ, CXCL5, DBF4, DCK, DDIT4, DDX3Y, DHFR,
DNAJC9, DNMT1, DONSON, DSCC1, DTL, EXO1, FANCG, FANCI, FEN1, FKBP14, FOXM1, GALE, GATM, GINS1, GINS2, GINS3, GTPBP8, H4C3, HAT1, HELLS, HILPDA, HK2, IGKC, JCHAIN, LIG1,
LMNB1, LRRC59, LSM4, MALL, MCM10, MCM2, MCM3, MCM4, MCM5, MCM6, MCM7, MELK, MLLT11, MMP12, MYBL2, NAT1, NDC1, NET1, NRG1, P3H2, PAICS, PBK, PCLAF, PCNA, PEX11A,
PFKP, PGAM1, PGK1, PITX1, PLAC8, PLOD2, POLA2, POLE2, PRIM1, PRPF4, PSMC3IP, RAD23B, RAD51, RAD51AP1, RAD54L, RANBP1, RFC2, RFC3, RFC4, RGS1, RNASEH2A, RRM1, RRM2, SHCBP1, SLC16A3,
SMC2, SNRNP25, SPP1, SRGN, STMN1, SUV39H1, TCL1A, TFRC, TIGAR, TIMELESS, TIPIN, TK1, TMPO, TUBA4A, TUBG1, TYMS, ZWINT
